Organism: Homo sapiens
Source: Harmonizome dataset CM4AI KOLF21J CRISPRi Gene Perturbation Atlas
Set type: gene perturbation
Association: gene-gene perturbation associations by differential expression of gene A following perturbation of gene B
Measurement: gene expression by RNA-seq

Increased expression (253):
SDR9C7, DAPP1, FFAR4, CSTL1, C6orf58, GFAP, FNDC7, MFAP5, SLC23A3, LYZL6, GFI1, LRRC53, OR10A3, SIRPB2, SLC46A2, PPBP, UGT1A8, PCDHB7, DGAT2L6, TM4SF5, HES7, DDN, MYBPC3, RRAD, TNFAIP6,
PCDH8, CACNG1, PRR29, NMUR2, ABCA4, ABCA6, GAD2, RNASE9, RNASE6, TPRX1, CYP17A1, EN1, GRP, CPLX3, DIO3, MS4A15, CD68, SOWAHB, S100A1, WT1, LBX2, OXT, B3GNT6, MMP20, ATOH8,
TPH1, CTRC, ETDC, BDKRB1, SPATA25, DYNLRB2, HTR3C, GATA4, CLEC6A, RNF183, HNF1B, FAM131C, SAMD11, LPIN3, RSPH4A, SLC2A7, SMIM35, CALHM4, LHFPL7, CABCOCO1, DEPP1, TCIM, GMCL2, STYXL2, CES4A,
STX11, IL1R1, VCX3B, C6, GGT5, PCDHA8, ACOT4, RGS9BP, FPR2, SLC22A16, KLHL35, WEE2, LOX, GJA9, PCDHB13, SLPI, CATSPER3, CCR3, INSRR, SEMA3F, TRMT6, C1QL4, ESR1, BHLHA9, DMBX1,
ZIC4, NR1I3, LILRA4, MAB21L2, HK3, SMIM17, PLA2G12B, NT5C1B, RGS11, CLIC3, EREG, KCNK9, CA5A, OR4D1, LAMB4, CD27, CABP7, MYADML2, MORC1, SNRPD2, PAG1, DYDC1, TPPP3, LCT, DRD1,
SLC6A12, C2CD4B, NUPR1, KLF2, CCDC179, TAS2R50, HELT, CPSF4L, ZC3H11D, KRT222, HLA-DQA1, DEFB107B, CTXN3, FGR, GPR12, COL9A2, IGIP, CYP4Z1, CHRDL2, MYOZ2, TCN1, TRIML1, ASAH2, AQP1, KCNJ15,
PKDREJ, FCER1G, NLRP6, OR5A1, BCL2A1, FXYD2, ART1, IRX1, CD226, RIIAD1, PASD1, STH, C22orf31, OR1B1, ANKRD62, TSPAN32, ZMYND10, KCNA5, SERPINB8, ZMYND15, POU4F1, KIF4B, KCNA7, LPAR5, PCDHAC2,
CASQ1, CXorf58, C9orf50, C5AR2, SUN3, NPY2R, NIPBL, CACNA1F, ELL3, NUDT5, TMEM170A, MSI1, MYCBP2, FRK, ZNF805, ATP12A, EPB41L2, NFATC4, CHMP2B, RASL11B, IARS1, LYPD1, MTFR1L, NCS1, GPBP1L1,
TIGD2, MAD2L1, CMPK2, LTBP2, APEX1, WDR3, TIAM1, FAM184A, DRC11, CHORDC1, NCR1, MINDY4B, TNR, TPPP2, SPMIP9, TMEM176B, SLC39A4, JAM2, ZFP64, SRBD1, NAPG, GPR183, PSORS1C2, SLC5A8, COLEC10,
SLC16A6, ZMAT5, TRIQK, CHCHD2, NUBPL, ARHGAP33, ATXN7, ITM2C, PHF12, BLMH, RBM4, ZNF580, PPFIA1, BCAN, PLOD3, PDE4D, WDR90, ZBTB33, CYP39A1, SUFU, DPYSL4, DOCK4, NME2, ST8SIA2, KDR,
PKP2, NELFE, PXMP4

Decreased expression (124):
SNTN, CDHR4, PCDHGA12, RHOXF2, IGFBP7, SOWAHD, EBF2, MAP3K7CL, EPPIN, DUSP10, F2, GNB1, SERPIND1, REM2, FGF6, TMIGD3, VPREB3, ZBED6, PCDHB10, EXOC3L1, IRAG2, MYOCOS, MARCHF10, NYX, SLC25A34,
SPACDR, TMEM238L, ZNF835, VAV1, SLCO2B1, GABRD, RANBP3L, OR52E5, PAPOLB, MUSTN1, OR9A2, MASP2, ZNF641, MAGI1, EZR, MLLT6, CHD5, KPNA2, RASGRF2, MANF, TIPE1, POLR3G, HM13, CYP3A7, EGFL8,
ANGPTL2, PHPT1, KIF25, EDNRA, BRICD5, DNAJB5, ASPM, SLC17A5, OSTF1, TNRC6A, CNOT8, TSC2, H3C4, SEL1L2, C2orf80, NR5A2, EIF2A, B3GALT6, ZHX2, CMTM4, P2RY14, UBE2Z, PRR19, ACTA1, GSG1L,
C4orf51, FRMPD2, PTAR1, FBXL2, RBM6, SLC25A29, SLC38A12, TBX19, PRR11, XBP1, CRYBG1, ST7L, HSD11B1L, FAM13A, GULP1, METTL15, LINC02560, ADAM11, RNF139, ZMYM2, GPSM2, EIPR1, EFHB, PSAT1, CNOT9,
PRRX2, HNRNPLL, ZNF333, TEAD1, RAB5C, TAF6L, PPP1R16A, ARHGAP19, RBP2, SUPT3H, FBRS, SPNS1, IL7, ANGPTL4, SAP25, ACE, TFEB, ZFP36, H4C1, P4HA2, PSMD11, PARP14, PRDM15, LAMC3

Set: STX1A
syntaxin 1A (brain). This gene encodes a member of the syntaxin superfamily. Syntaxins are nervous system-specific proteins implicated in the docking of synaptic vesicles with the presynaptic plasma membrane. Syntaxins possess a single C-terminal transmembrane domain, a SNARE [Soluble NSF (N-ethylmaleimide-sensitive fusion protein)-Attachment protein REceptor] domain (known as H3), and an N-terminal regulatory domain (Habc). Syntaxins bind synaptotagmin in a calcium-dependent fashion and interact with voltage dependent calcium and potassium channels via the C-terminal H3 domain. This gene product is a key molecule in ion channel regulation and synaptic exocytosis. Alternatively spliced transcript variants encoding different isoforms have been found for this gene.[provided by RefSeq, Sep 2009] (NCBI Entrez Gene Database, 6804)
